# FZD8 knockdown 96h HCC515

Organism: Homo sapiens
Source: Enrichr library L1000 Kinase and GPCR Perturbations
Set type: genes differentially expressed after knockdown, knockout, mutation or overexpression of the named gene
Resource: https://clue.io/

Up-regulated or higher (300):
HRAS, RPL3, OR2H2, TBX4, MAPK8IP3, LLPH, H2AC15, EPB41L4A-DT, ZBED5, AIF1, ABCB11, ANKEF1, CEMP1, FBXW12, KIAA0319L, RPL21, GRTP1, IDI1, TBX2, TRA2A, SPTB, TOP1, TEF, DNAJC3, NOL6,
HS6ST1, MFSD11, VPS9D1, BLZF1, DLAT, IGF2-AS, TMEM212, CCN4, LCMT2, GIPR, ME1, CBLB, INSIG1, GON4L, CDK8, ADIPOR2, CAVIN2, HSPB7, NTN3, MYH7, CEACAM5, RNF10, PBX1, TCHH, CDC34,
GLP1R, SYCP2, SOX15, BTF3P11, SHMT2, IL36A, LOC100130741, DHRS7, KCNQ4, FMO6P, PRR4, FAM106A, MYG1, BTBD7, WDTC1, MOXD1, ZFP30, FCGR1A, LDLR, GZMK, PISD, SYCE1L, P2RX3, SLC5A4, LOC100505960,
GATA4, PKD2L2, NPY2R, CAV3, TAF1D, HMG20B, PSME1, USP49, SDHA, FSD1, GPR25, COPA, MAGEB3, CEP112, MOSPD3, ZNF536, SIL1, CRIP2, LOC100287590, SERPINB9, FIRRM, JAG2, ARID4B, SF3B1, LOC647070,
OR2J2, ACACA, SMAD6, PCDHB17P, GNGT1, BDKRB1, GPRASP1, TRPM3, ASIP, PIGO, HBQ1, CYSLTR1, RC3H2, WARS1, TRPC3, KCNK15, CDC73, H2BC17, CCDC28B, FGF3, EXOC2, MTMR7, PNN, ADAM5, PNPLA6,
LHX1, GRK1, LINC00597, HS3ST1, DNPEP, MRPS14, UTP14A, MOCS3, CNOT6, METTL25B, ZNF767P, MKS1, ZNF804A, COX17, NHERF2, CACNA1S, CXCL5, COL3A1, NBR2, FBXO40, MSANTD2, NME3, NRTN, ST8SIA3, ATP2A3,
SEMG1, MORC1, ANXA9, GBX1, NR2F2, RPLP1, GRP, CEP63, DRAM1, GNL3L, IARS2, H4C7, MROH9, OPRM1, ASAP3, RPL9, ZNF224, FOXE1, WFDC8, LSS, KIF24, TIMM50, CRH, PTGES2, IRS4,
IMPG2, MYH7B, SLC27A3, DKFZP434C153, ARL4D, ALOX12B, GTPBP10, PUM3, GSTM4, PSG3, PURG, HNRNPA3P1, OTOR, PDGFB, FABP3, WWP2, SEMA4F, PHF20L1, FJX1, FGF21, MAGEB4, THOC5, SCG2, HCG4, PGAM2,
FAM50B, KRT19P2, HOXD12, PAM, PTTG2, MEAK7, RBP3, TAF4, DGKD, ASMT, PLCB3, HIKESHI, GDF2, PDE12, HYI, LOC282997, BIN2, TMEM74B, PSORS1C2, APEX1, LMBR1L, GIMAP5, ARHGEF1, FAM182B, RPL37,
ZSCAN2, MYCT1, CUTA, ZNF675, EOLA1, GH2, PP14571, HOXB3, RUNX1T1, ATXN2, TMEM156, GAN, PLP1, RNF5, ATP2A1, PLA2G2E, GREM2, SVEP1, DUX4L8, TH, SPACA1, RPA4, HEXA-AS1, MYL2, ADAM22,
DRD4, DBP, ZBTB7A, RRS1, SLC6A2, HTR7P1, FDXR, CCL27, ZNF268, C2orf68, ADGB, BMP5, PPIAL4A, COL4A1, NEU2, PIAS3, ATP1B4, PRKG2, ZNF467, GLRA3, DUT, SLIT1, TLE6, SLC25A13, THAP12,
SPIDR, ATP6V0B, OLAH, KRT35, TIA1, FGF12, ZIC4, FCGR1BP, MYLK3, ZNF157, WNT8B, ZNF571, HS3ST3B1, HAUS2, SELENOF, SNTG2, CYP2R1, APBB1, CDH9, FLT3LG, RERE, AXIN1, AKIRIN2-AS1, ATP5F1C, GOLGA2P5

Down-regulated or lower (300):
CSTF2T, DLC1, PDE8A, RPS17, ADAM12, TTC21B, ZDHHC17, SIRAL2, YJU2, YIF1B, PCNX2, PRAMEF10, PPM1H, LRP4, GALR3, H2BC15, RECK, UIMC1, HIF1A, TPBG, EPB41L1, NDFIP1, GORASP1, PPP1R10, GDF11,
ANXA2P2, LCMT1, INCENP, TEAD4, TMEM51, GGA1, MAST2, ZFHX4, NTNG1, PGM5, EML1, MOGAT2, CABIN1, LOXL3, URB1, CCDC15, MST1R, SEC14L5, FAM153A, HMGXB3, TOB2, SLC16A10, SLC16A2, DMXL2, CAPRIN1,
GJB3, CNKSR1, CSF1R, CCDC134, RELA, TMEM222, PCDHGA3, CCDC7, RCC1, SPEF1, ZC4H2, TNFRSF11A, CP, DCTN5, POLR2G, STX17, SLC25A32, SSX5, NFYC, CYP20A1, MAP3K19, MELK, PKD1, DNAJC16, MEP1B,
SNX29, IL17RC, BIRC5, GFUS, CD68, PIK3C2B, DNMT1, SLC5A7, ZKSCAN3, MYO9A, ARHGEF16, AUNIP, TCP10L3, CIDEA, NCKIPSD, CAPN5, GRHL2, NID2, DUOX2, CNR1, TOP3B, OVGP1, ACAD10, SH2D3C, PHEX,
ARHGEF38, RXRB, PPFIA2, UPF3A, GPR50, KCNJ14, CTNNAL1, PFKFB1, USP46, NFX1, CILK1, COX10, COPS4, VASP, KIAA0930, NTRK3, NT5E, SRRM1, SRPRB, ZNF592, ZFP37, HSD17B4, CYSLTR2, ATP8B1, ASAP2,
UBFD1, ZFP36L1, ZCCHC10, GPM6B, LOC155060, BCAS2, SEMA7A, RPS15A, TRPV5, TSPAN3, ITGA9, SLC17A5, LRP10, BPY2, FRS3, SGK2, GUCY2C, PHLPP1, PPP1R13L, LMO4, GATC, CTNNA1, KCNE5, PTPRT, POGLUT1,
PCDHB1, GRIN2C, LYL1, SP140L, CHRNA6, HSD17B3, UBE2O, NRAS, ZNF335, WWP1, AGRN, OR5I1, SNRPD3, BCAP29, C1orf50, NDUFA9, KANSL2, MPP2, ANGPT4, LRRFIP2, VOPP1, TAAR5, PLPP3, SH3BP1, PPARG,
HIRIP3, ST13, PFDN6, GINS3, KLHL18, BFSP2, PML, STRN, ADARB1, HLA-E, IRGQ, FANCC, C2orf72, EYA3, ATP6V1H, MICU1, IFT122, STXBP6, KLF10, CD59, RFC4, DIPK2B, BMP2, BPTF, RHO,
PPP1R11, CCNT1, DVL2, CACNA2D3, FNBP4, PAX6, LAD1, MADD, FUBP3, SAR1B, CD180, STEAP3, CDX1, FAM120C, MAP3K12, REXO4, DOLK, WDR55, SCLY, PEX19, SLC6A12, PPIP5K1, SMYD2, KDM4D, JMJD1C,
RFX2, PBX2, PRPF18, SBNO2, STX18, DNAI4, SIK3, PCYT2, DNAH2, IRS1, RORC, C1orf21, ABHD8, PPCS, FASTK, ACADS, CES2, AMH, TMLHE, TSN, NFKBIB, SULT1E1, NUS1P3, NUP214, NUP107,
TMEM127, ADM2, VSIG10, PABPN1, G6PC2, ATG14, TROAP, IL22, ZC3H3, DMD, E2F4, SLC35F6, LRP1, TULP4, CLN6, SRF, TLN2, SIRT6, PDE6D, GPR173, OAZ3, VPS33B, ZDHHC24, CCDC87, DCLRE1B,
SLC38A1, CDC25C, CDK3, ADH6, RAB35, MR1, SNRNP25, RPS27, AP3D1, PTPN9, SUN1, CS, CARD10, ICOSLG, ABHD6, TMEM255A, MREG, SPAG1, COG7, DUX1, SPP1, KCNJ9, PTGER1, CHRM4, GPHN
